Organism: Homo sapiens
Source: Enrichr library LINCS L1000 Chem Pert Consensus Sigs
Set type: genes differentially expressed after treatment with a drug or compound
Resource: https://maayanlab.cloud/sigcom-lincs/#/Download

Up-regulated or higher (247):
ABLIM1, TAX1BP3, NR4A2, MTUS1, PEG10, TST, TGFBR2, RBM47, HPGD, MAT2A, TPSAB1, MMD, CCL19, AGRN, MALL, PLAU, MDFIC, C1QA, MRPS16, GPSM2, VAT1, LAMP3, MT1HL1, ARL6IP1, CD93,
CYP27B1, BAX, PDK4, CPT1A, HSBP1, SYNPO, CPE, PIGR, LPCAT1, INHBB, MT1E, PKD2, BIK, PBX1, GPX4, APH1A, OLFML2A, TRMT1L, LYZ, SPTBN1, SCD, CCN1, TM4SF1, ZFP36L1, FTO,
COQ9, TRIB2, DOCK4, FANCL, SORBS1, CNIH4, CIAPIN1, ST3GAL5, HIP1, ADAT1, PRKAR2B, CCRL2, FST, ISG15, SDC4, TP53, TBC1D31, CAPG, C7, TOX3, FGFR2, CFD, EPB41L3, DUSP5, CHRDL1,
AXL, FOXF1, KIF14, SPRR3, DAP, PLVAP, CD9, PTGDS, NEBL, HMGB3, ABCC3, IFI27, AURKB, MLPH, CEACAM6, BACE2, PLXNB2, RASGRP3, SNRPG, TNS3, SLC39A8, CDCA3, PALLD, CTSZ, CYB5A,
CYP4B1, TRIM2, TUBB2A, IRS1, EDNRA, NME3, MCF2L, SCGB2A2, JADE3, CALCRL, PHACTR4, PIK3C2B, RPS6KA2, CSF2RB, MCAM, ECM1, SLCO2A1, ARNT2, CCNF, KCNN4, SRC, ID1, CAST, FABP4, ID3,
CAV1, MUC2, FSCN1, JCHAIN, SUV39H1, AREG, DMBT1, NEMP1, OXA1L, PTPRK, VWF, HOPX, CCL22, DEGS1, SLC23A2, CILP, MYLK, TFF1, RNASE1, CEP68, SH3BGRL, EMP2, RARRES2, FMO2, NRP1,
JUP, MYL6, S100A11, CDKN2C, EPAS1, PAN2, AMIGO2, EBP, ERG, JADE2, PLIN1, CACNA1A, SLC5A6, CCL17, CAV2, GPRC5A, EPN2, ZDHHC11, SLC38A1, TP53I3, PPP1R3C, PSCA, CDC20, CXCL9, SRD5A1,
CIAO2B, TPSB2, MEIS1, AHR, AOC3, PLEKHM1, NVL, PPP1R10, DUSP1, SPRED2, OAS3, UBR7, SLC12A2, UST, NAV2, KYNU, CRYBG1, ALDH3A1, COL6A3, SIK1, MYH11, ADIRF, ADGRG2, ACKR1, IFIT1,
CAVIN1, ACTG2, NFIB, RAMP3, APOLD1, SPARCL1, DPYSL3, HECTD3, TUBB4B, LHFPL2, ACLY, PIP, MAP3K5, KRT81, RGS5, ADGRF5, DHRS2, NR2F1, HNRNPA0, ZFPM2, QSOX1, ACTA2, TENT4A, VAMP8, MST1R,
PARP2, SLC27A3, DCAF10, AQP3, PANK3, APOD, NDNF, COL4A2, SPINK1, RIN2, COL15A1, ADARB1, CTNND1, TKTL1, CLIP2, MT1H, KRT8, FABP5, BRINP3, PLCB3, DOK4, ADH1B

Down-regulated or lower (246):
DCTD, BUD31, SLC12A8, LRRC17, TNNT1, PROM1, BCHE, CFI, CHEK1, DHRS7, MAGED1, METTL9, GPR37, TSEN34, SIAH2, AGT, GRAMD2B, RTN1, NPIPB3, CXCL8, HBD, EMX2, HOMER1, MYBPC1, NOX4,
EIF2S2, AZU1, OLA1, NMT2, ARG1, RNASE2, AIM2, FCN1, SLC2A5, ITGAM, ZNF91, RORA, DIO1, DNAJB9, METTL22, PPL, PDGFC, SERPINH1, ALOX5AP, FLNC, CAMP, CNIH1, CXADR, IL13RA2, VNN1,
BAD, ELANE, SOX9, STK17A, RGS2, LOX, KBTBD11, PLOD2, TMED5, PTGS2, ASNS, RPS4Y1, USP3, SLC7A1, KCNE4, EGLN1, SLPI, PPBP, PDGFRA, PIK3R1, FPR1, ALAS2, STC2, IL32, CCNL1,
VNN2, RGS4, DCN, SIPA1L1, SLC2A1, HMOX1, PDIA6, PLAGL1, DSP, SRPK2, LGALS8, CCL4, LBP, CYP4F3, BRD4, TACSTD2, SOD2, POLR1D, ARL6IP5, COTL1, GGH, ZNF544, BCL2A1, MAGEA4, DDIT4,
LAPTM4B, CXCL1, CENPU, RBP1, RSL24D1, IL17RB, CAPN3, RNF138, ENC1, CALB1, TBL1X, MSRB1, PTPN2, CCNB1IP1, SPAG4, MAGEA12, FABP7, CHRNA1, GTF3A, PCCB, EGFL6, CHST11, ZNF106, AQP9, RASGRP2,
TMEM158, PLEKHB1, DDIT3, GDF15, VLDLR, PIH1D1, EPCAM, CCDC86, CEBPG, SEPHS2, NAMPT, TNFAIP3, SLN, GCH1, PPARD, MEOX2, PENK, HSPB3, REXO2, CHI3L2, GOLGA8A, FOXG1, CHST2, SERPINB7, ELP1,
PRAME, PTDSS1, EDN3, MAP3K8, SERPINA1, BEX1, CXCL6, C4BPB, TAC1, AKAP12, PPP1R13B, PTP4A2, KRT23, FNDC3B, NFATC3, PUF60, DNAJA3, CEMIP, MAGEA3, NEFM, SLC39A14, DOK5, ZNF134, AGAP1, SLC11A2,
ZNF586, RRAS2, NNMT, MAGEA6, CNPY3, JMJD6, BNIP3, CCL20, VAPA, GRIA2, PDLIM5, UGCG, PANX1, DNAJB1, HSPA6, HS3ST1, TIMM9, CRYAB, PLBD1, TLR4, GYG1, LCN2, THBS2, CD14, ARPP19,
SPON1, TSPAN5, SERPINA6, APOB, ANXA3, MAPK6, DLX5, MRPS30, SELL, CLNS1A, TREM1, BPI, SELENOP, LGR5, S100A12, CEACAM8, ANKRD11, COPS2, KLK5, RAC2, MSX1, GNAS, GLO1, PCLAF, GPM6B,
DEFA4, PTX3, IL16, CXCL3, PHLDA2, TYMS, CCN3, SNAP23, HBB, POU4F1, CHPT1, ADGRL2, LIF, FCGR3B, MMP8, HSD17B2, RUBCNL, GNLY, HERPUD1, PAK1, CLDN3

Set: Ro-60-0175
